# CPC001 HA1E 6H-h 89 dihydrochloride-10.0

Organism: Homo sapiens
Source: Enrichr library LINCS L1000 Chem Pert
Set type: genes differentially expressed after treatment with a drug or compound
Resource: https://clue.io/

Up-regulated or higher (51):
POU5F1P4 RABEPK KDM4A COIL PTK2B HEMK1 ZSCAN32 ARHGAP28 ATF5 CCNA2 ANKRD12 CD81 NRTN FRS2 DSG2 CDC14B CA12 ZNF821 DLGAP4 ALOX5AP ZNF83 NRF1 ELP4 KLHL9 HBS1L
ATF7IP CLPX EGFR CAPRIN1 BCAT2 HOXA6 BMP3 TRIM13 BATF CIZ1 NAXD CACYBP HPCAL4 KRT4 TNK2 CLASP2 FN1 SMC1A CLTA NOTCH1 EPS15 FXYD5 ERG28 CBFA2T2 AMZ2
IGF2R

Down-regulated or lower (50):
- AASS (aminoadipate-semialdehyde synthase)
- ABCG1 (ATP binding cassette subfamily G member 1)
- ACTL7B (actin like 7B)
- ACTL8 (actin like 8)
- ALDOB (aldolase, fructose-bisphosphate B)
- APMAP (adipocyte plasma membrane associated protein)
- ARID5B (AT-rich interaction domain 5B)
- BAP1 (BRCA1 associated deubiquitinase 1)
- C11orf71 (chromosome 11 open reading frame 71)
- CALM1 (calmodulin 1)
- CAPN1 (calpain 1)
- CARMIL1 (capping protein regulator and myosin 1 linker 1)
- CCDC59 (coiled-coil domain containing 59)
- CCL5 (C-C motif chemokine ligand 5)
- CD79B (CD79b molecule)
- CDC40 (cell division cycle 40)
- CHD7 (chromodomain helicase DNA binding protein 7)
- CHD8 (chromodomain helicase DNA binding protein 8)
- CLDN7 (claudin 7)
- CORO1A (coronin 1A)
- CSNK1G1 (casein kinase 1 gamma 1)
- CTNND1 (catenin delta 1)
- DKK3 (dickkopf Wnt signaling pathway inhibitor 3)
- EHMT1 (euchromatic histone lysine methyltransferase 1)
- EPB41L2 (erythrocyte membrane protein band 4.1 like 2)
- ETHE1 (ETHE1 persulfide dioxygenase)
- FMO2 (flavin containing dimethylaniline monoxygenase 2)
- FUBP3 (far upstream element binding protein 3)
- HEY1 (hes related family bHLH transcription factor with YRPW motif 1)
- HOMER2 (homer scaffold protein 2)
- INSL3 (insulin like 3)
- ITGB3BP (integrin subunit beta 3 binding protein)
- JPT2 (Jupiter microtubule associated homolog 2)
- KLHL21 (kelch like family member 21)
- ME2 (malic enzyme 2)
- MICALL1 (MICAL like 1)
- NALF2 (NALCN channel auxiliary factor 2)
- PRCP (prolylcarboxypeptidase)
- PYGL (glycogen phosphorylase L)
- RAB11B (RAB11B, member RAS oncogene family)
- RB1 (RB transcriptional corepressor 1)
- REX1BD (required for excision 1-B domain containing)
- RGS2 (regulator of G protein signaling 2)
- SMNDC1 (survival motor neuron domain containing 1)
- SYK (spleen associated tyrosine kinase)
- TCERG1 (transcription elongation regulator 1)
- TMEM109 (transmembrane protein 109)
- TSKU (tsukushi, small leucine rich proteoglycan)
- UBQLN2 (ubiquilin 2)
- WASHC3 (WASH complex subunit 3)
